Set: NOL9
Species: Homo sapiens
Database: Enrichr library LINCS L1000 CRISPR KO Consensus Sigs
Set type: genes differentially expressed after knockdown, knockout, mutation or overexpression of the named gene
Resource: https://maayanlab.cloud/sigcom-lincs/#/Download

Up-regulated or higher (247):
ABAT, ACKR3, ADAMTSL3, ADGRE5, ADGRL2, ADGRL3, ADRB2, AGPAT5, AGT, AHR, AHSG, ALCAM, ANK2, ANKRD10, ANPEP, APOH, APOM, AQP1, ARNT2, ARTN, ATP10A, ATP2B1, ATP5ME, BCAM, BCHE,
BRD4, BTBD3, CALCA, CCL2, CCN3, CCNB1, CDH2, CDH6, CHN1, CLEC3B, CLIP3, CNOT7, COL11A1, COL14A1, COL18A1, COMP, COPS8, CPE, CPS1, CRIM1, CRIP2, CTSH, CXCL14, CYP1B1, DAAM1,
DAAM2, DDR2, DENND5A, DKK1, DKK4, DLC1, DNAJA3, DNAJB6, DNMT1, DST, ECT2, EHD2, ELN, ELOVL5, EMX2, ENTPD4, EPHB2, EPS8, ESYT1, ETS1, F13A1, FABP4, FADS1, FADS2, FAM171A1,
FBN2, FBXW12, FGB, FGF9, FGG, FGL1, FN1, FNDC3B, FRYL, FRZB, FZD6, GALNT2, GCA, GLS, GNAS, GNAZ, GRB7, GRIA2, HBB, HDAC9, HEATR1, HMGCS1, HNRNPA3, HOMER1, HOXD1,
HSPA12A, HSPA13, HSPA2, HSPG2, IARS2, IGF1, IGFBP1, IGHMBP2, IL6, IL6ST, IPO5, IRS1, ISLR, ITGA5, ITIH2, ITIH3, KANK1, KIF14, KIF1A, LDOC1, LEPROT, LGALS3BP, LGR5, LMO3, LOX,
LPP, LRIG1, LSM5, MATN2, MBOAT7, MCFD2, MET, MFAP5, MN1, MOXD1, MPDZ, MSLN, MT1M, NACC2, NAV2, NCKAP1, NDFIP1, NFKBIA, NPY1R, NRN1, NT5E, OSBPL10, OXTR, P2RY14, PAM,
PBK, PCDH17, PCDH9, PCP4, PDGFC, PDGFD, PEG10, PF4, PFKP, PHACTR2, PHF20, PID1, PLAGL1, PLCE1, PLOD2, PNMA1, PNMA2, PNMA8A, PPBP, PRAME, PRKCA, PRKD3, PRKDC, PTGDS, PTP4A3,
PTPRD, PTPRE, PTPRK, PTX3, RAB11FIP2, RAB32, RAB3GAP1, RASSF2, REV3L, RGS5, RNPS1, RPL36, RUFY3, SACS, SAMD4A, SCML1, SCRG1, SEC62, SELENOP, SELL, SEMA3C, SERINC5, SETBP1, SKAP2, SLC24A3,
SLCO1B3, SLIT2, SMCHD1, SORBS3, SORL1, SOX17, SPRY1, STC2, STMN2, SYT11, TBC1D9B, TCL1B, TEX2, TFPI, TGFBI, TGFBR3, TGM2, THBS1, THSD7A, TIMM9, TM2D1, TMEM131, TNC, TNFSF10, TNS3,
TOX, TP53BP2, TPP1, TRIM22, TRPC1, TSC22D2, TSPAN4, TSPYL5, TXNDC9, TYRP1, UBA2, UBE2E3, UFM1, VCAM1, WSB2, WT1, ZFHX3, ZIC1, ZNF12, ZNF160, ZNF395, ZNF512B

Down-regulated or lower (242):
AKR7A2, ATP2C2, LGALS3, HILPDA, TFF3, DLD, CARD10, NSDHL, NDUFAF1, S100A14, CLDN10, STAR, SCPEP1, SCGB1D2, HOPX, RAB11FIP1, MMP1, BSG, ORC1, ARRB2, MOSPD1, ZNF394, TUFT1, ACE2, STXBP2,
FBP1, GULP1, MXRA7, GSTA1, DLX2, TACSTD2, ANXA2, CREG1, GABRP, FABP5, PIR, FZD7, MSMB, FAIM, RRM2, CLU, DAZAP2, BAX, NLRP2, GGA1, PTPRN2, SMCO4, COG2, UBR7, CBR3,
MAGEA3, ANXA6, CHAC1, ATF3, ABHD11, ADA2, REG1A, GATM, SLC25A6, ITGAE, BRINP3, MMP7, AOC1, FXYD3, LUM, TSPAN1, SERPINA3, MAGEA6, PSMC2, AKAP8L, FCGBP, IL1RN, NPL, VAMP8, PRSS3,
SMAD3, HMOX1, BHLHE41, GCNT3, LAPTM5, DUOX2, ID3, GOLT1B, IL2RG, COLEC11, TMSB15A, PERP, CRELD2, TST, EEF1A2, CLEC11A, ADAM12, LCN2, CRNN, PDP1, SRD5A1, IFI27, MAN1C1, BLNK, JCHAIN,
SPR, KRT19, GPX3, MZB1, GPRC5C, PDK4, MAGEB2, ZNF185, VNN1, DNAJC15, STK10, SERPINB2, TTC39A, AKR1B10, S100A7, RGS1, COG5, MAOB, IFT27, F2RL1, ABHD17A, FERMT1, SEL1L3, IL1B, TYMP,
MYB, GALNT12, HTATIP2, GREM1, EPB41L4B, CRCT1, AP1S1, ALDH3B2, CYBA, TNFSF9, PDE4A, SCO2, GALNT6, ORC5, RARRES1, SLC1A1, EIF4A1, LTF, BLVRB, ME1, HLA-DPA1, SLC5A6, NQO1, NQO2, TCN1,
G6PD, PAPSS2, PALLD, ACTA2, PDZK1IP1, LSP1, OLFM4, FAR2, TPD52, CRISP3, ALOX5AP, MAGEA1, GLUL, COL6A2, PRDX2, PROM1, LYPLA1, BIRC3, TRIM16, VAPB, SPINK1, WLS, KRT15, TMC5, ZNF652,
CD9, CRK, RAB25, HLA-DRA, PMM2, DEFB4A, S100P, TUBA1A, AZGP1, NPR3, TFF1, PGD, ALDH9A1, MMP12, KRT5, TMPRSS3, SORD, LIMA1, LYPD3, PI3, SCGB2A1, BAMBI, FSD1, PRR5, RAB20,
SDF2L1, IRF6, LPL, MAGEA12, TCIM, IFT20, KRT13, CHST15, SLC2A3, NARF, VWA5A, MAGEC2, LMO4, PAK1, COBL, TSPAN13, RBM34, PLIN2, NUSAP1, CDH1, CSRP2, SHB, CTSC, PDAP1, CXADR,
PBX3, KRT14, MDK, DEFB1, FST, NELL2, EIF5A, CES1, CSTA, PRKAR2B, TSPAN8, DCXR, AGR2, KRT18, CLDN8, CEP57, POR
